GSE216043 10 V 2 CISPLATIN HUMAN
Homo sapiens, Enrichr library RummaGEO DrugPerturbations 2025

Study: GSE216043
Set type: genes differentially expressed after treatment with a drug or compound
Resource: https://rummageo.com/

Up-regulated or higher (1422):
IP6K2, CBX4, RIPOR1, CREG2, POLR1A, GRM4, ARSI, TXNRD1, MNX1, TUFT1, C12orf57, RGL2, TNNC2, BAZ2A, DYNLT4, PRR20E, PEA15, PADI4, PPY, ABCA12, BCL10, TRPM6, BNC1, RAB30, ORC6,
SERTAD2, TENT5B, H2BC1, FRMD6, ANKFY1, SEPTIN8, PAFAH1B2, ZGLP1, OTUD3, VSIG10L, PPTC7, GPRIN2, AKAP8, TIMP4, NRXN3, AQP3, PPP1R3G, RIPK4, DEPP1, CCN5, RAD54L, PALM2AKAP2, GRIN2D, MORN3, GLCCI1,
SLC35E3, NOLC1, LRRC8A, RRM2B, LOC112694756, WBP2, KLHL5, SMIM24, YBX3, KLHL24, NRP1, SYNJ2, RAB14, ARHGAP22, KALRN, TSLIG2, NCF2, RCSD1, PRRT2, C2CD3, GRHL3, PLEKHD1, FBXW7, RNFT1, SMAD3,
BMP1, AKAP13, SLC7A8, LHFPL3, CSH1, EHD1, MPHOSPH6, E2F2, CERS1, S100A6, MDM2, EIF4A3, ALKBH5, LATS2, NGDN, SPAG8, FBXO44, SIRPB1, ASXL3, UNC119B, SULT2A1, LMF2, PLEKHA4, NANOS2, AMOT,
CCL26, MUC19, WIPF2, CENPT, AP3M2, DDIT4, FAM13A, UBL4A, PGC, RAB2B, SELENBP1, SOD1, MUC15, ZCCHC10, CRKL, ZNF460, FABP3, STAT3, CEP85L, CCNG1, CRYAB, MGST1, CDK2AP1, LRRC42, RAB31,
CHMP1A, FBXO45, NECTIN1, AMPD2, PSG9, USP12, RP1L1, CORO6, CLTB, ZNF24, COMT, SLC9A4, UBE2G1, SMAD5, FRMD4A, GREP1, RAB24, PLCB3, PTPRJ, SMPD3, NOTCH3, DRAP1, GRB7, IRX5, PLEKHB2,
FASN, TUBB2A, NCF4, AXDND1, HTRA4, SPTBN1, CDC25A, PTPN3, KRTDAP, AGER, PGLYRP4, STAT2, UNC13A, FCGBP, CHPF2, TNF, DUSP16, PNN, CSF2RB, UHMK1, SULF2, ARID5A, ATP5MG, PM20D2, SLC22A2,
TNFRSF12A, CSPG4, DMAP1, FRMD8, CMBL, STK17A, FAM89B, MYO6, TES, NPR2, AOC2, SBSPON, NR1H2, ARAP1, ILRUN, RHOBTB2, C7orf33, LCAT, VASN, ANKRD44, UBASH3B, CDA, CFP, MAB21L4, STX12,
CORIN, SUPT5H, SLC40A1, CYTH1, CMKLR2, ETHE1, SPOCK2, TREH, TAF8, HEG1, TBC1D9, PHC2, SRGAP2C, KRT17, TIMP3, CLK3, FRMD4B, FOXJ2, GNG4, POLE3, POLR3GL, PHLDA3, DRAM1, F12, RBM17,
TMPRSS11F, POLR3D, PRRG1, ZFP57, ABHD8, CD38, DUSP12, GPR37, PPL, TRIM32, TMEM67, MKNK2, RAB5IF, FOSL2, TMT1A, CLSPN, DENND2D, GCLM, GPRC5A, APEX2, RHBG, UBR4, PTTG1IP, SCPEP1, TPM2,
PPP3CA, CFAP53, HIVEP2, CENPA, ANTXR1, UPF2, PLCD3, FMR1, BOD1L1, MAP1LC3B2, FAM24B, TPT1, STARD7, ATP6V1E1, WFIKKN2, CLDN15, ARID3B, COG1, FBXO31, KRT7, C1orf198, ATG2B, CTCFL, BCO1, KLF3,
SERINC5, CCND2, POTEC, HIF1AN, SUDS3, ACE2, IFT25, MYORG, EID3, DNAJB7, ARMS2, SPTLC2, SOCS3, CAPN2, PCNX4, SCN9A, MYB, INPP1, WSB1, NEXN, TSPYL2, CD81, SLC30A1, BAX, STX3,
CXCR6, GRHL2, KDM3A, INHA, UPB1, SRPRA, SOX15, KDM4A, CTTN, SKA1, PLCE1, PCSK9, DMGDH, PNKD, GPR157, ZMAT3, HERC5, FBXO10, KCNMB4, MFAP2, PTCHD4, OSBPL1A, CDH15, PROB1, SPOPL,
GPR132, MOGAT1, ARAP2, CREBRF, HKDC1, EPOP, TRIB1, CDC25B, DOCK6, PRELP, MASP2, GCNT7, TMEM208, NAA60, IGBP1, PINK1, IRF1, SQSTM1, NCMAP, ADRM1, TMEM184A, RAB5B, TYW3, ATOSB, TOB2,
BEST4, RMND5A, SYTL3, POLGARF, USP42, ANGPT2, SPSB1, MMD, PGAP1, H4C15, DDX47, KLHL38, COL17A1, KRT1, CRIM1, GSN, TAX1BP1, PAQR6, RB1CC1, VWCE, MIMS2, PRAMEF19, PLSCR1, BBS5, DDB2,
SLC1A4, ARHGAP30, TM2D1, MRPS6, EFNB1, IER5, DDX3Y, CRTC2, PPP1R11, RNF43, MARCHF6, DDX23, DCP2, FAM117A, CEP85, POLH, FBRS, UBE2H, DGCR8, OSR2, LGALS14, AJUBA, SNX20, GLUL, SLC16A1,
PLAAT4, ABCG5, CGNL1, RD3, SLC45A3, TPH1, BAG6, CAMSAP2, MAPK7, ARL13A, SLC18B1, NUP62CL, ZNF561, ZNF444, ADGRF1, MAP3K14, GBE1, MTURN, IL1RN, HPS5, FAM133B, COBLL1, CRTAP, FAM110A, EPHA2,
PIAS4, AKAP12, CTSD, MEF2D, PCM1, CEP152, RGS16, PXT1, KIAA2012, RCC1, PHAF1, TNFRSF19, AKR1C2, PLIN3, RAB21, MOGAT2, POTEM, NOTO, ARHGAP5, CCNYL1, TMEM255B, B3GALNT1, CREBZF, PEX3, SH2D4A,
SMTN, WIPI2, WDR26, TMTC3, MYH15, S100A7, CD83, NPNT, VPS11, TUBB2B, PIKFYVE, RFX2, WNT10B, NYNRIN, HR, CREB3L1, GOLGA2, ZNF521, DSPP, GPRC5D, ENC1, LRRC58, CCNG2, TRMT6, RHPN2,
TRIML2, ZNF813, ABCC5, PODXL, ADAM19, SNIP1, KIF3C, ABI2, MAP1LC3B, BIRC7, HOXD11, LONRF2, FOXJ1, PCNT, ARFGAP3, STOM, SRPK1, TTC14, NCBP3, KIF20B, PPIF, ZNF439, CFI, TRIM71, COL1A1,
PI4K2A, AP1M2, FRG2, DUSP8, PRPF18, PRAP1, EPPK1, C1D, GRIP2, SAP18, BPGM, NOTCH1, RNMT, STYK1, TIMP1, BLCAP, MPC2, SLC3A2, ITSN2, ZNF335, CBX5, NCOA3, ELF3, HMGXB3, ADAMTSL3,
MYPN, DSC3, MCM7, ABHD3, TANC1, KRT9, HERPUD1, PLEKHA1, MED4, ZDHHC7, WWC2, SPRED2, PGM1, ISYNA1, DDR1, FOXL1, PHLDB1, DHDH, ZNF281, MED12, HMGB3, SGK1, CBLL1, ATP6V1D, CADM1,
LGALS7B, OPRD1, GSTA2, ITGB2, UPF3B, CSNK2B, ACBD3, IQGAP2, MSANTD3, NAT8, LLGL1, DNAJA1, FBLIM1, ATP13A3, HERC6, SAMD4B, USP36, NTN1, REPS1, ZNF845, EMP2, TDG, ZBTB38, FAXC, NLRX1,
TAGLN, IP6K1, PGM2, LY6G6C, CASTOR2, SPANXB1, MAOA, NDRG1, ZNF7, TRAPPC4, TZMP1, MFAP1, MARK4, MOB3C, TRAM2, UFC1, CLEC7A, ABCC3, VANGL2, MOSPD1, PPP1R12B, ABCA9, KCNH1, AZIN2, RAD21,
GLI4, PEAR1, LGI4, DUSP5, LAPTM4A, NWD1, ADAMTSL4, HHIPL2, PALLD, FOXO4, KIF18B, ZNFX1, LDLRAP1, ANKS6, PIK3CG, STRC, BEST1, FOXD4L3, PEX10, SIN3B, ZNF740, GABARAPL2, KATNA1, ZYX, EPHA4,
HBEGF, DAB2, KCNN4, ATAD3C, COX7A2L, KLF8, TUBB3, KDM2A, WDR81, CDX2, CCN2, IFITM2, HSD11B2, SCML1, SYDE1, CHST6, TLE4, LOC102724023, LRP10, CCDC120, DYNC1H1, TAF3, ABCA6, ABHD12B, GJB5,
ARPC5, ASB6, TM4SF19, ADAM11, GSR, ATF3, DNAJB1, PTPRZ1, TXN2, MACIR, CABYR, DPP4, SERTAD4, BCORL1, HSPB1, MYT1, EEF2, RNF223, CLK4, ZNF154, SLC22A25, PGPEP1, BMP4, ZBTB43, SMOX,
CES2, TRIM35, UBXN7, DHX40, MARVELD3, AOPEP, KIF2C, CD74, EDA2R, SMG5, WDR45, TMEM40, LPXN, USP49, CST7, CCDC117, MYL4, CDX1, INAFM1, SPEG, ZDHHC9, ZUP1, ARL6IP1, RAB43, CNOT6L,
SYVN1, HTD2, NUP58, NANOGNB, HSPB8, AFF4, CPT1A, TRAFD1, IGF2R, MAFA, ELF4, ZNF597, NINJ1, ATP5MF, LZIC, ANKRD60, NIBAN2, EEF1G, PLAC9, SRXN1, SBNO1, AUP1, FAM107B, MED13, SMARCC2,
SNTB2, TCF7L1, MAPKBP1, ZFYVE1, SLU7, ZNF136, EIF1AD, SETD3, KCNB2, NRK, NRP2, LUC7L3, TRIM63, WFS1, BBC3, SNF8, MYL9, DUSP4, TPST2, KCNC4, KREMEN1, JAG1, SLC25A16, GOLGB1, TREML1,
MROH7, GLIS2, PRSS23, NECTIN4, HCLS1, ATG2A, CIPC, SLC16A10, MSX1, PLSCR3, MYOM3, ZBED1, ZNF585B, VNN2, ANGPTL4, ABHD4, S100A14, FCN1, CD63, RAB9A, BNIP3, VPS4B, KEAP1, SERTAD1, SRRT,
CRLF1, FTL, AKR1D1, POU2AF1, SYF2, MLLT11, RNF125, HSF4, CABLES2, PSTPIP2, SIGLEC6, COL5A3, RNASE1, ZC3H11A, IL27, PHLDB3, ALPP, UHRF1, TDRP, CDKN2D, GJB3, ACER2, STIM2, CDCA5, MTHFD2,
GH2, PERP, PDP2, BIRC3, INSL4, PPP1R2, GPR137, CDH17, WASL, BAZ1A, FAM89A, GATA6, TCF19, TRAK1, MMAA, MIER3, SEMA3B, PRRG4, SP6, C2CD2L, KCNJ15, PTEN, FOXO3B, MYL7, PER1,
SLC22A5, ADM, BMP7, PRKAR2B, ZNF646, RPS6KA5, COL5A2, FBXO2, CCDC200, RABEP2, GPATCH2L, TRIP10, C14orf132, SLC38A1, PDLIM1, B4GALT6, GDF15, HIP1R, GABPA, CRYBG2, HEXIM1, HOXC8, SLC4A11, FAM114A1, CORO1C,
RAI1, JARID2, MRNIP, CPAMD8, PCSK5, GFOD2, GINS4, KLF13, PTGR1, LYPD3, LONP1, LOC102724428, ACTG1, PMAIP1, TJP3, FUT3, SIRT7, LMNA, C1orf226, RPA4, NQO1, EPS8L2, STX16, CDK11B, PLEKHM1,
SLPI, CIITA, UBE2B, NUP210L, PALS1, SEC14L2, LIPH, MAP4K2, GSTA4, SERPINC1, AP3B2, B3GALT1, BICD2, PPP1R10, SDCBP, PHACTR1, ARRDC3, SLC35A2, RUSC1, CLCN2, CDO1, TMEM59L, RUBCNL, LRRC19, TMEM229B,
EEF1A1, NCK2, FECH, L1CAM, WTIP, MXD1, SMG1, LARGE2, SLC6A2, LRRTM2, XAF1, C3orf52, ZNF543, ECM1, RRAGC, ADIPOR1, LUZP1, UGT2B7, MUC20, MICAL3, CTSL, PPM1D, CDK9, SNTA1, STON1-GTF2A1L,
ZNF850, LAMP1, PXDNL, PGAM4, ST6GALNAC1, NAV3, DMKN, DBN1, MAP7D1, CDKN1B, SLC48A1, LTA, BPNT1, ITGA8, ANKRD2, AKAP6, SYN3, STON1, PROSER2, CIC, GADD45G, ATG9B, LAMP3, FOS, CHMP5,
CIDEC, FUT9, CLU, CBX2, TNNI3, SMIM13, TTC9, COL7A1, FERMT2, CYS1, ALDH1L1, HES7, ABHD17C, BHLHE40, FTH1, SIAH2, SLC26A2, TBCE, MAT2B, C2orf72, CCNE2, PLK3, ELAPOR1, CBL, IKZF2,
HOOK3, SEMA6C, KATNAL1, RNF17, FCHO2, BCL2L13, PATE4, OTOF, NEMP1, FDXR, ZNF320, PRR11, JCAD, TLR3, KMT2B, A2ML1, RBM15, KCNJ5, CYP2D7, TRIM8, ANG, SLC20A1, ADNP2, DUOXA1, TLR6,
FIBCD1, CALHM4, BSDC1, CENPO, ERVV-1, WDR47, CRIPTO, CDKN1C, LILRA4, FAM162A, NFKBIA, ZNF383, SORL1, GOLGA8A, RNF24, FBLN5, FGFR3, SLC5A10, UBXN1, NAT9, U2AF1, HIP1, CUL4B, GPR143, NFATC1,
SLC23A1, OSGIN1, EPB41L5, EIF4B, EYS, H2BW2, BTBD19, SOD2, LETMD1, SMARCA1, CRIP2, NEDD4L, CCNA1, ANXA8L1, EGFR, FXYD3, SH3BP4, BID, AMY2B, TRAK2, BASP1, GTF2H1, SRRM2, DAAM1, CKAP4,
NUP50, TSPAN2, MIXL1, DUSP14, EPHX1, RPL34, TFRC, SPTB, DNAJC9, SPINT1, SLC31A2, PCDH10, SMIM31, EIF5A2, MLF2, LCOR, SERPINB9, RNF10, ZBTB11, SACS, CSNK1D, SLC25A25, PIM2, NPPB, STC1,
HNRNPA1L3, VSIG10, VRTN, TBX3, FST, LAMB3, RARG, CACNG8, SPINK4, TCP10L, FOXN3, ERRFI1, FRMD5, TENT5A, CAVIN1, MYADM, CLSTN2, MESD, MYRFL, BSND, PARD6B, TOMM20, MRGPRF, GABARAPL1, PLK2,
APOBEC3A_B, ZFYVE19, SUSD6, ZNF654, TMPRSS4, ZNF821, TOMM34, RAPGEF3, SLC6A12, ADAM18, PODN, YY1AP1, YPEL5, AGBL3, FGF1, UGT2A1, STAT5B, TNS1, CLIC1, C2orf42, RGCC, ADORA2B, THEM5, CCSAP, ZNF701,
ZFP36L1, ZNF483, ITGAV, MKI67, SLC22A17, PRR15L, NRDE2, FOXK1, SEC63, UPP1, EPAS1, PNISR, UPF3A, CTAGE8, FOLR2, COTL1, GSTO1, MIGA1, ANKRD20A1, LETM2, RC3H1, NR4A3, OFD1, CALCOCO1, TGM1,
GRB14, CYP21A2, MACF1, CYP26A1, SLC5A3, EMSY, KLHL42, GJD3, RAB11FIP1, SLC6A6, CSTB, ARHGDIB, WDR97, YPEL4, ANKRD1, VSIR, YTHDC1, NANOS1, SKIDA1, CCNI2, LRRK2, DPYSL2, GID8, BFSP1, LY6G5B,
SEC61G, CEP43, EIF4E3, SPTBN2, COLEC11, MSANTD1, MFN2, INSR, EGFL7, CTNNAL1, KMT2A, STK17B, RUMY3, CANT1, BNIP3L, SACK1A, RPS23, GPR37L1, DYNLRB1, EEIG1, HOXC6, SLC22A15, SPTLC3, TNNT2, RHOD,
FXYD4, ADGRE5, CYP2S1, MAP7D2, CMTM3, CLIC4, LY6D, TEP1, ANKRD28, GRIN2C, MDN1, ABTB2, PNMA8C, THAP4, GPR63, SPTAN1, SUSD2, EXPH5, CDH5, CBFA2T3, IDS, RSPH3, NENF, DUOX2, SPARC,
NUAK1, MAX, DPP10, CCL25, P2RY6, RAB3IP, PHLDA1, ISM2, EPHA7, TBX2, CALHM3, FOSL1, CUBN, EHD2, ZNF703, DCAF12, TTLL9, FN1, ITM2C, SLC2A3, MCL1, PTPN21, CDKN2B, FKBP7, GXYLT1,
SOX4, ZC3H4, LSP1, RNF213, ZNF577, EPS8L1, GOLGA7, KANTR, S100A3, FYRD1, TMPRSS13, CEACAM1, CEP295NL, SLC52A1, RIPOR2, CDNF, TRPV2, CMTM4, CXXC1, MTF2, ECI2, SPRING1, RBM22, CRISPLD2, LRATD2,
BLVRB, FUNDC2, RILPL2, GAST, MED10, RPL14, PDE8B, NXPE1, LGALS3BP, NPIPA8, RBM25, ZNF385A, JMJD6, BIN2, NRN1L, TAF6, FOXI3, MED19, HIPK1, MTNAP1, UBAP2, MISP, SPRY4, ID3, RIGI,
KCNK1, DUS3L, TOPORS, MEOX1, TLR7, IL1A, UBALD1, SF3B4, ERVFRD-1, ZNF117, SPG7, KCNJ14, TVP23A, SEC14L1, HSF2, S100P, MTSS1, NPFF, UPK3B, BICDL1, TMEM127, CIRSR, HPD, HSPA4L, ZNF106,
FRMD1, PIWIL2, APLP2, LSM2, KCNE4, PIWIL4, PRDM1, NLRC3, RAB13, ZNF503, MAFG, PROCR, GPR161, GAN, UBTD1, DDX27, ZNF440, E2F3, SNRPN, KCTD11, SPIN4, BTG2, BCAR1, ZNF394, DNMT1,
UBE4B, BORCS6, NPAT, GTF2A1, KLHL28, PNRC1, ZNF600, LPCAT3, SNAP29, CRACR2A, TSPAN33, ZNF28, REXO2, SYNPO, SLC4A2, PMEL, SLC16A6, P2RY2, MEAK7, PPP1R15A, TCHHL1, HSD3B7, SART3, STON2, PLP2,
ANKRD33B, GSAP, SRPX2, DDIT4L, TINCR, HECA, MYRF, KCND1, LYNX1, DGKD, RPS6KA4, HES2, AAMP, ATG13, HSPA1B, GCNT2, ARL4C, KPNA3, DECR2, CAMSAP1, SLC1A6, SVOP, PLA2G2F, ITM2B, RHNO1,
HP1BP3, ABCC2, UBE2Q1, PHGDH, ALKAL2, CDPF1, PEDS1, SERPINE1, CD59, KRT15, NSD3, EFHD1, ALPG, EMP3, ZNF292, ZNF142, GPANK1, PLIN2, PPP1R13L, SLC7A11, CELSR3, IL31RA

Down-regulated or lower (1076):
RNASEH2A, MRPL24, ARRB1, ABCG2, MRPL48, ALDH9A1, ANO10, AK2, TSPAN3, DNAAF11, PSTPIP1, MED12, METTL26, RBM14-RBM4, PGP, SLAIN1, SLCO4A1, PRKAR1B, DBI, SLC25A1, ARV1, SEPTIN14, UBE2F, TXNRD3, RNPEPL1,
SLC38A6, VRK2, DPM3, SSBP3, MRRF, SLC25A21, DPAGT1, C1orf21, DUT, C8orf33, RAPGEF1, SH3BP5, MLST8, DENND1A, SNX5, GCSH, AASS, ATP5PB, SLC25A10, ARFGEF3, GET4, MRPL16, ESD, SEPTIN11, PAWR,
REEP5, PEBP1, SEPTIN9, PPM1L, YWHAH, CYBC1, HAGH, UQCRQ, PTGES3, MORF4L1, RPS26, PHLDB2, FOXP3, ARID1B, GRPEL1, CCDC88A, POLR1F, MDH2, ASL, NAA10, CSE1L, NDUFAF2, BIRC6, ETV6, MAPKAP1,
MSI2, ANKH, SNRPG, SLC66A2, ALG3, MTDH, PTGDS, PARK7, SYT1, CYB5R3, NDUFV3, MMAB, FAAP100, LGALS1, NT5DC1, TMEM167A, GREB1L, CEP131, RPL9, PPA2, WAC, HEMK1, ZNF397, LMNTD2, DEK,
LSM6, AP3D1, SOX12, H2BC4, DMAC1, MRPL40, ASAP1, CEBPA, QDPR, PSIP1, SVIP, LY6E, LEMD2, SND1, PSMD7, CLVS1, TLK1, ANAPC7, TENM3, FANCE, XYLT1, ZNF512B, ZHX1, PARD3, APEH,
APOL4, MRPL57, CENPM, TMEM191C, SLC5A12, HNRNPC, CPSF2, ACER3, SHANK2, NUDT16, LONP1, ZCCHC9, NDUFA6, GRSF1, SAPCD2, MGMT, MTG1, HMGN2, LRBA, MAN2A1, SMARCA2, RWDD4, STXBP4, RASSF7, DLGAP3,
ACTR6, RPA3, PDIA4, TIMELESS, MAP3K20, SLC37A4, MDC1, VWA1, ITGB3BP, MYRIP, MICOS10, H2AC20, AFAP1L1, SDHAF4, SORD, PHKG1, MAP7D3, DNAJC1, HIGD1A, ZNF771, ALKBH7, DCXR, CACYBP, CHMP2A, L2HGDH,
CMTM8, SMARCC1, MAPK12, ASF1A, NIT2, HEBP2, PRG2, PPP1R3D, ZNF260, MIS18A, SEMA6A, SLC12A2, CTRL, EIF1, ADAM22, NSFL1C, PSME3IP1, TPGS2, LMO4, MPPE1, MCM5, POFUT1, ALG9, SEC22B, PECR,
UBE2L3, RBFA, GPX8, ADGRL1, EPB41L3, PRDX2, YWHAZ, MRPS18B, CCT6A, FARSB, HEATR1, PSMD14, YWHAE, EIF2B3, SSBP1, NRIP1, HUS1, PSMA7, MYO9A, PDE4A, SEPTIN6, NDUFA5, MRPS17, LAP3, CHRNE,
TUBA3C, MLYCD, FBXO4, RDX, NBPF14, ANXA11, RUVBL1, ANKRD6, ATXN10, PAOX, NKX6-2, KANSL1, ANXA6, FAM114A2, FGFR1, IMP4, IREB2, PAIP1, GSTO2, CA12, ATP5F1A, UCHL5, MMP19, NPC2, TCF7L2,
RTN4, HNRNPD, PIK3CB, NCOR2, TOP1, C1QTNF3, SLC38A10, CYB561, SNRPD2, HMBS, TRIM27, BRICD5, CPT2, NHLRC3, OAZ1, ARPC4-TTLL3, JMJD4, VTA1, PLXDC2, PTMA, TRAPPC2L, NOL10, ELAC1, RPP25, UBAC2,
AIFM1, XXYLT1, SLC25A11, MVB12A, EVL, RBX1, RCN1, LAPTM4B, LMBR1, ANKEF1, ZDHHC24, EID1, POLR2L, PINX1, EIF2B5, PXMP4, H1-2, ANO6, ZMYND11, FHIT, TXNDC17, SMAP1, YIF1B, C18orf32, RBM3,
LEPROTL1, WLS, RPTOR, SRSF3, ARHGAP10, SYNGR3, CIRBP, BLOC1S5, CCND1, RNF103-CHMP3, BST2, BMPR1A, SRSF7, KYAT3, RMND5B, ARL13B, TBC1D5, RMDN1, ANAPC5, TIA1, STX8, ZNF593OS, DNAJC10, PYCR3, COLGALT1,
FASTKD2, MTMR6, MFAP5, ADCY8, FANCF, ATP6V1C2, MRPL11, SUGT1, FUCA2, DZIP1, BLOC1S4, NAT14, GEMIN7, PPCS, LYRM7, SECISBP2, PFKL, NCBP1, PPIE, NUBPL, COG4, ALDH6A1, SDHA, CMC1, SRD5A3,
ROPN1, ATAD3B, GNPAT, MRPS16, RTN4IP1, HPDL, CHCHD10, PSME3, CHLSN, MAN2A2, ATP5F1D, NEK9, TAFAZZIN, B3GALT6, GRK6, TMEM258, NPRL3, KIAA0319L, PPIG, FIBP, GPCPD1, FARS2, SURF6, C5orf22, SLPI,
SCO1, SLC6A19, SLC38A1, RNASEH1, SNX10, MPC1, MCRIP2, TM7SF2, CNTNAP2, MAMSTR, CRTC1, MTFP1, DUS1L, ACSF3, TRMT112, EIF5AL1, FURIN, VDAC1, MBLAC2, TARS2, NUDT18, CCDC25, CAMKMT, RPUSD1, UGDH,
NR6A1, SLC25A15, SPTLC1, APRT, PCYOX1L, LACTB2, ZBTB33, TCF7L1, CCNY, HOMER1, KANK4, NT5C, MMUT, SERF2, NSMCE1, UBE2E2, ADAR, CCNQ, TCEAL4, TMEM161A, LIFR, TRIO, METRN, FIS1, C11orf71,
WDR12, CUX1, CMSS1, XRCC5, SNX8, DUS4L, FNDC10, QSOX1, COLEC12, NHP2, NT5C2, AFAP1, HEATR3, NUDT22, DNAJC5, ATPSCKMT, POP5, COL21A1, NIPSNAP2, TRAPPC9, RFT1, SLC25A23, ITSN1, CIDEB, FSAF1,
TRHR, PDLIM5, PRPF19, TMEM18, MRPS10, SLC16A3, TBCA, ACO2, FAHD1, SMC6, ACVR2B, LAMB1, EIF2S2, GCDH, SRFBP1, RER1, NME1, AKIP1, GALNT1, PPHLN1, IGSF9B, GRB2, BLOC1S1, AHCYL1, BOLA2-SMG1P6,
FBXW4, IMMP2L, DNAJC16, THAP3, PUS7L, TIMM8B, ALMS1, NEMF, SPATA24, PTRH1, ABR, DZANK1, NFKB1, IQSEC1, STOML2, CBX3, AGA, COMTD1, YEATS4, HUNK, CCDC125, ERGIC1, RCAN2, ERC2, PHPT1,
FDFT1, CZIB, SEPTIN7, ROBO1, EXOC3, TMA16, GADD45GIP1, DNPH1, OMA1, ANKRD31, TIMM9, NDUFB4, GPN2, DYRK4, FASN, FAM78A, BOLA3, C1orf159, SF3A3, SLC35B4, RNF7, UQCC3, SENP1, PAPOLA, MITF,
TTC12, COA8, PLCB1, GLB1L, PTK2, DNMT3L, COL6A3, MAPKAPK3, SKAP2, KIAA1217, GALNT6, FRA10AC1, NIFK, PPP2R3B, PIKFYVE, SDK2, SHPK, SLC25A13, AK1, PGAP6, TPM1, ELOVL6, WNT7B, PET117, ZNF704,
DGCR2, BMP6, FAM241A, MKKS, GINS1, PIGM, ATG10, RRP7A, ATF6, BOP1, LONP2, MRPL52, RARS1, POLK, LY6L, ANP32A, DRG2, BPHL, NDUFAF3, HNRNPAB, CCDC90B, MCUB, SFPQ, NCAM1, HNRNPA1,
SREBF2, CASP6, ANTKMT, TMBIM4, NLRP2, REPS1, RBIS, CYP51A1, SETBP1, ASCL2, MAP3K4, IARS2, TMEM200B, DDX10, RNF187, RNF181, FERMT1, SREBF1, ACTR2, SPMIP8, LRPAP1, MPP3, AGMO, CEP63, MORN1,
RAP1GDS1, PSMD1, NDUFA7, SCFD2, ZFPM1, CFDP1, HMGN3, ANP32B, ASPH, NAV1, COL4A2, ASRGL1, SHISA5, QTGAL, FASTKD4, MSRB1, AGO4, NDUFS7, SUSD1, SRBD1, FUT8, SPDYA, EBAG9, GPHN, ARFRP1,
FER, SH3KBP1, NUBP2, HADH, EEFSEC, NXPH3, ALG6, EIF4A1, TLCD1, C11orf24, ZSWIM7, PRSS16, VHL, HUWE1, TPM3, ASB1, TNIK, FYB1, POPDC3, GK5, AGPAT4, AP5B1, STRBP, GTPBP6, RXRA,
MTHFD1, ANXA2, OSGEPL1, TBC1D22A, GALNT11, SLC25A26, RTRAF, KDELR2, RAB40B, TRERF1, HSPA5, PSMD9, LDLRAD3, SMARCE1, HSD17B4, LEPROT, SCD, PCYT2, MTMR12, GK, CHTOP, CTNS, CERT1, UBE3C, SMYD3,
LSM4, LRRC14, CAV1, MXRA7, TLE1, TFDP2, POLR3B, NACA, SMIM7, TSPAN6, IARS1, IQCE, UQCR10, PLEKHA5, THEM4, FBXL16, FKBP3, ZNHIT2, UBE2D2, TMEM223, DTD1, RNASEH2C, NDUFAF8, MRPS21, GUCY1A2,
SINHCAF, LARS1, ERCC4, SMDT1, EXTL2, ARPIN-AP3S2, NBPF10, TMEM53, IGFLR1, FKBP4, LYN, NPIPA3, TATDN1, NDUFA10, SLC19A1, COLEC11, IMPACT, SETD2, SMIM19, ITFG1, IL32, ATPAF2, BCR, GPAM, SLC39A11,
DDX18, GINM1, PTPRF, PHKB, MYCBP2, MAGT1, MCM6, PLS3, DNLZ, MFF, MTRF1L, XPOT, LARGE1, TIMCC, PDXK, YDJC, VPS35, PPAN-P2RY11, PCBP2, TBL3, SRPRB, EFCAB11, BZW2, PHF20L1, PRKAR2A,
DZIP3, PTPRA, BAIAP3, FAM76A, YIPF2, CHMP4B, ZDHHC4, MRPL30, NKD2, CNRIP1, MATR3, MTIF2, DNAJB11, AMDHD2, ARHGEF3, OSBPL10, UQCC5, CHCHD7, USP40, SNX17, H1-10, CINP, CTSH, STARD10, EIF4G3,
RUNX1, PRPF38B, THOC7, GUK1, ZRANB3, TCF12, SRSF5, CHD4, SERPINA2, WDR4, SH3GL3, NCBP2AS2, CETN3, NUDT3, DAG1, GATA3, DHX29, H3-3B, SH3GLB2, FBXO22, RAB27A, POLR2E, SRSF6, NUP93, HMGN5,
NPHP3, BRCA2, TMPO, RABL6, HGH1, MYCBP, TPCN1, ALDH16A1, EEF2KMT, CYCS, EXOSC6, MRPS30, TCEAL9, DDX51, SDK1, NARS2, LDLR, BRCA1, SUB1, TIMM29, ITPRIPL2, EFL1, MECR, XRCC6, PYROXD1,
TTC7B, CARS2, RNF141, CCDC167, ITPK1, AMZ2, DMAC2L, ISCA2, RPL28, ANAPC11, EIF5, GSE1, MYH10, MACROD1, PEX19, RSU1, TMEM183A, COX7C, C8orf82, PSMG1, TTC32, AARSD1, STEAP1, MACROD2, RSRC1,
SLC15A4, RPP40, PIEZO1, SLX9, ACBD6, DHRSX, TMED1, TEDC1, PTER, ERLIN2, FNDC3B, CSNK1G1, BMP2, TIMM13, CALM1, GAMT, MTR, CD47, UROS, C1QTNF6, SFXN2, SET, METTL15, CFAP97, GNB4,
CNDP2, OLA1, TMA7, EFHD2, ATRAID, LGALS12, CHURC1, ST3GAL2, MRPL17, GATAD1, NPM1, XYLB, LTBP1, ADI1, LPCAT1, TAF10, OXLD1, MDH1B, NDUFA13, MRPL19, GALNT3, PIGT, KNOP1, RAB2A, MRPL12,
TKFC, COA5, SEL1L3, NGLY1, NUDT8, DBT, BSCL2, TCTN3, SLC5A2, RP9, ALG5, MRPL58, HPSE2, RDH11, GDE1, HDAC2, APBB2, CORO1B, PKIB, SNU13, PIGF, CCDC91, HNRNPR, ITPR3, ACY1,
SORBS2, ARID3A, PDE4DIP, NHS, ERMARD, RPF2, DHTKD1, PAGR1, MGLL, RCAN1, GPR180, ATP5F1E, SNAPC5, SLC35B1, ADAP2, POC1A, MOCS1, USP32, SIGMAR1, PSD4, ZCRB1, ITGB5, GNB1, CCBE1, TSEN15,
MYO7A, RPL37, PDSS2, SIGIRR, LRRFIP1, PWWP3B, NDUFA3, CORO2A, ANKRD11, SFXN4, TM9SF3, EXOSC8, ARL6IP5, ADSL, TFB1M, LMNB1, MYO10, SUCLG2, CHID1, MAMDC4, PCSK6, ACO1, MRPL3, NMUR1, PRTG,
RBL1, CAPN6, EMG1, GRK3, EGFL8, HMGB1, ARMC7, G2E3, DEGS2, TAOK3, ATP5MJ, TSHZ1, RPL6, GUF1, MOB3B, NEK3, DNASE2, THRAP3, CLMP, TLE5, TYW5, SELENOH, SLC29A2, SESTD1, SQLE,
U2SURP, HEY1, SLC33A2, H1-5, ARRDC1, RALY, PPP3CA, HNRNPDL, MED12L, NEK6, ARL6IP4, UBLCP1, SERBP1, ABHD2, MRPL35, TPCN2, DAZAP1, CYP20A1, STIMATE, SLX1B, DLX4, PEMT, ELP6, ARPC2, KBTBD3,
DEMA1, LAMC1, DOCK9, DARS1, AMACR, TRMT1L, EDF1, EGR1, AGAP1, MYO18A, MCTS1, TCFL5, AGL, RABGAP1, TIMMDC1, RRP1B, PRKCSH, MYCN, GULP1, RUMY2, SKIC3, CNPY2, NBDY, HGSNAT, RXYLT1,
BMERB1, UBTF, ARMCX5-GPRASP2, DBNL, MIA3, RTCA, BBS7, SPOP, JDP2, NASP, TFAP2A, ARMC1, ATP11C, TSPAN4, MPV17L2, RBMX, MCRIP1, LRRC8B, CLPP, CKMT1B, SEC11A, TRAF7, GCA, GLYAT, COX18,
PTPN18
